CRCGN014_HEPG2_3H:O08
Homo sapiens, Harmonizome dataset Carcinogenome Chemical Perturbation Carcinogenicity Signatures

promethazine 40.4 um perturbation at 3 h in HEPG2 (Carcinogenome)

Set type: small molecule perturbation
Association: gene-small molecule perturbation associations by differential expression of gene following small molecule perturbation
Measurement: gene expression by L1000 assay

Increased expression (68):
DDIT4, CYCS, ABCC5, RELB, LPAR2, MYC, HMGCR, TRIB3, STAP2, DDX10, RGS2, JADE2, TNIP1, TIMP2, GNAI1, PCK2, CBR3, ADRB2, SMARCD2, TSC22D3, CDKN1B, JUN, ST3GAL5, NOTCH1, WFS1,
CEBPD, CDK7, TERF2IP, NFKBIA, CIAO3, HMGCS1, VGLL4, MAP7, SQSTM1, DNAJB2, CHN1, DNMT3A, MTHFD2, KIFBP, KDM3A, ZNF423, ABHD4, ICAM1, TESK1, AARS1, ATP13A1, SARS1, GPATCH8, SLC27A3, RHOG,
ADAM10, NFIL3, STX1A, TIAM1, GSTZ1, ZFP36, INPP1, NUDT9, ISG20, UBE2A, NOSIP, H2BC12, ZHX2, RAB31, EZR, TUBG2, TAX1BP1, POLG2

Decreased expression (84):
HSD17B11 LDHD ZNF586 FASTKD5 CDC20 TLCD3A PCNA BPHL PSRC1 PCCB TM9SF3 SLC35F2 STMN1 PROS1 PARP1 ITGAE CASP7 PRPF4 LBR POLR1A HEATR1 CCNB1 CDK1 RPS4Y1 DNM1L
NR2F6 PGAM4 CDC25B NLRP2B TLR4 CCNB2 GNAS HMG20B ETFB FAT1 ISOC1 MAT2A GRWD1 NT5DC2 GTF2A2 GET1 P4HA2 MAPK13 CDADC1 NISCH HDAC2 IL33 HACD3 THAP11 HERPUD1
IDH1 ABCB6 AFM S100A9 ZWINT RPIA TUBB6 KHDC4 G6PC1 CCNA2 PPA2 CD63 TFDP1 ZNF711 BLCAP SLC16A10 MYLK SKIC2 CYP3A7-CYP3A51P ATP8B4 ITGA1 RFC2 NUP210 DCPS AGO4
CYB5R5 ATAD5 ABI3BP POLR2K CHAD NFRKB DFFB PECR ATP6V1B1
